CRCGN011_HEPG2_24H:D01
Homo sapiens, Harmonizome dataset Carcinogenome Chemical Perturbation Carcinogenicity Signatures

n-phenyl-p-phenylenediamine.hcl 39.6 um perturbation at 24 h in HEPG2 (Carcinogenome)

Set type: small molecule perturbation
Association: gene-small molecule perturbation associations by differential expression of gene following small molecule perturbation
Measurement: gene expression by L1000 assay

Increased expression (147):
ABHD4, INPP1, LCN2, CARMIL1, SNAP25, CSK, CAPN1, UBQLN2, MSRA, RPL39L, CDPF1, NANOS3, NUDT9, NR3C1, TXNRD1, RALB, TREM1, CDC25B, ADAT1, CYCS, SERPINE1, UBE2A, KIFBP, PARP2, NINL,
ATP6V0D1, RRAGA, GLRX, GPATCH8, SLC25A46, TERF2IP, CRTAP, PTK2, CCP110, DDB2, RFWD3, F8A2, SPG7, ATP5MC3, DHX16, IMPDH1, BSCL2, RAP1GAP, ABCB6, EI24, VAT1, PDE6D, CLPX, MAFG, ST20-MTHFS,
FBLN2, TEX10, POLR2K, GAA, RPS6KA1, WFDC2, SQSTM1, COX8A, ORC6, NQO1, LPAR2, STIP1, NPTN, P4HA2, HPS5, PRB4, CLTA, HSPA1A, OXCT1, BDH1, NDUFV1, STMN2, TUBB6, EZH2, DSG2,
EMC8, CNPY3, CBR1, C1GALT1, NHERF1, NUP43, PSMD2, BCL2L2, CH25H, RPS6KA4, AIMP2, CTNNAL1, RLIM, SLC9B2, PABPC3, BAD, ISCU, SEMA3G, MFAP4, OGDHL, BRCA1, RABGGTA, ELAVL4, PRB3, NNT,
KCTD14, COX5A, SDHB, KCNK12, ARAP1, CLCNKA, CAPN3, USP6, IKZF1, LSG1, MVP, ALDH3B1, ALDH9A1, PRB2, RTN4, NCAPH, DDX19B, FANCI, CD1C, BAZ1A, SLC3A2, TJP2, PMS2, WDR77, ZNF646,
TRAM2, BPIFA1, PPIF, KIF3C, GRIP2, WASF3, NLRX1, CHD9NB, AKR1B1, NSF, CTSV, NSG2, OTUB1, AGTPBP1, NPIPB5, UNC119, CST2, CHCHD2, NR0B2, TRIAP1, FAH, METTL17

Decreased expression (140):
TSEN2, TRIB3, KDM3A, LDHD, ZNF274, FGFR4, HMGCS1, HMG20B, MAP7, YTHDF1, RPIA, HERPUD1, GTPBP8, MYL9, CIRBP, BNIP3L, GRWD1, HDAC2, AZGP1, LBR, KLHDC2, HMGCR, DDIT4, RGS2, DNAJC15,
GNA11, PECR, COX16, ALDH7A1, C1QA, TCFL5, TCEAL4, MMRN1, MS4A4A, AKAP8, YME1L1, HIRA, TNNT1, ANO3, NLGN1, HAPSTR1, PITX2, TIMM9, FDFT1, GID8, KIF14, ARB2A, CCDC106, SMNDC1, RAPGEF4,
P2RY1, MAP2K5, SREK1IP1, RBM8A, TYW2, AKT2, METTL2A, C5, ANGPT2, GATAD2A, PYROXD1, TLCD3A, PEX26, MRTO4, C1QB, MAPK13, MAP4K4, NT5DC2, CYP51A1, CEBPD, TIPRL, RAD21, ZBTB22, NR1H4, NR2E1,
SMC3, ESM1, NHERF2, PBX1, EHD4, ADGRL1, ZNF571, CHRM3, SRI, VEGFA, GRIA3, SLC3A1, TSPAN12, TYROBP, CDH9, SLC14A1, MCTP1, NOP53, TENM3, SLC35A1, MYOT, SUV39H1, TUFT1, NR2F1, TRIM13,
KANK3, SKI, ENPEP, TMEM158, UEVLD, PPDPF, MYL1, ZBTB16, PDZRN4, CTSD, NOL11, ZW10, SLC17A2, CRADD, P4HA1, FPGT, BCAP29, MSTN, PSRC1, ARC, PRUNE2, CD163, TES, FAT1, CLDN7,
NUS1, RNF139, CYP2C8, MYL5, CD2AP, MAP3K5, CYB561, CCDC47, THAP7, NRCAM, SLC1A3, SOAT2, IFT74, STYK1, SMARCD2
